Gene list: GSE143944 2 V 0 RIBOCICLIB HUMAN
Species: Homo sapiens
Database: Enrichr library RummaGEO DrugPerturbations 2025
Study: GSE143944
Set type: genes differentially expressed after treatment with a drug or compound
Resource: https://rummageo.com/

Up-regulated or higher (407):
BCAS1, SYT15B, AGR2, FOSB, NICOL1, WDR87, FOS, PTK6, SLC2A1, ZBED6, ZMYND8, IP6K2, FASTK, ALDH3B2, SGSM3, SPDYE8, IER3, HERPUD1, SPDYE11, ADAMTS13, GPT, MEGF8, INPP5J, HSPA5, TP53AIP1,
TGFB3, LIPH, AFF3, C6orf132, KCNJ6, BMP8A, ZSCAN30, KDM4B, AHNAK2, CNKSR1, IQCN, FHOD1, KLF15, FCRL5, ALPK3, NBEAL2, TMEM8B, ACAD10, PIK3C2B, ATOSB, RND1, DUSP12, ATOSA, ARSG, RAG2,
APOL6, PIK3R3, TPCN1, CCDC9B, COL8A1, IGSF23, OR5AU1, KANTR, MUC1, TP53INP1, CREB3L2, HFE, GREB1, PCDHA9, CARD14, ABCC11, CCDC141, SEC31B, LDLR, VTCN1, FUT9, MCF2L, IVD, FAIM2, SPATA31H1,
SREBF1, GPR85, DTX2, PISD, PCDHA10, ACACA, KRABD2, FRK, ANKRD30A, TFF3, MMP24, ANXA9, HSD3B1, PKNOX2, C9orf152, TRIM46, AHRR, P2RY6, NPIPB7, NR4A2, CRAT, RFX5, KLF6, ANKRD37, STAT2,
EPS8L3, SCD, BBS9, PDE10A, ARHGEF38, ADGRE2, DDIT4, GSTT1, ARHGAP30, ENTHD1, SPATA20, CLSTN3, VMP1, ST3GAL5, PDZD2, CYP4F8, KIF13B, VPS13C, RAB19, ZNF580, OPLAH, SRARP, PRSS22, STXBP2, BEAN1,
MTERF2, KIAA1217, OR2F1, GRIK1, TCF7L2, TMC6, MPV17L, BCDIN3D, TFAP2A, KLC4, PPFIBP2, ACP6, PNPLA7, SH2D3A, MEAK7, ARHGAP32, AP1G2, LMBR1, MPZ, MKNK2, UNC13D, ZMIZ1, LOC102724428, TP53INP2, CUL7,
PPP1R3B, SLC33A2, KDM4A, NPIPB13, UBE3B, SLC5A8, ERBB4, WIPI1, PRICKLE2, CREB3L1, GPM6B, SLC14A1, CPAMD8, PLA2G3, LDLRAD4, SLC7A8, CCDC125, DYRK1B, MBD6, ZNF552, KDM6B, FGF23, YPEL2, SUSD2, TMEM45A,
TM4SF18, CEACAM1, PPOX, DLGAP4, MEF2D, PRODH, VIPR1, OAZ2, MMP24OS, KDM5B, KIAA0825, C5AR2, MEIS2, MMAB, XBP1, OTOP3, PITPNM1, S1PR3, PHF21A, GALNS, DOP1B, AKR1B15, SLC2A10, EPB42, OR6C74,
ZNF546, ARL17B, FCGR1A, ANKRD30B, KCNMA1, RSRP1, DST, CFAP70, PROM2, PNRC1, CAPN13, HSD17B7, TRIM3, FBXW10B, ATP8A1, ANK3, TTR, FGF7, BCAS3, IL17RE, LMNB2, ELAPOR1, LRRC4, TM4SF1, CFHR3,
CISH, FASN, ADGRE5, ATF6B, ATXN2, AGXT, ARSA, MZB1, FRMD4A, PIGV, OR1I1, WDR13, SLC35E2B, ZFC3H1, PNKD, TOM1L2, MRNIP, EMX2, ZNF587, PSD4, PADI4, HID1, MLPH, TFF1, C1orf116,
SERHL2, SPDYE12, ULBP3, TRIM74, KCNJ2, HEXIM1, C1RL, TMEM63C, ADAMTS19, LRRK1, SCRG1, PSKH1, MYO15B, PABPC1L, ERBB2, C13orf46, CSNK1D, SARDH, LXN, SULT1A1, ATP7B, THBS3, TCAF2, CITED4, MAGED1,
GHDC, TEX14, CCDC32, ITPR1, TMEM67, MYEOV, NR4A1, RPL9, BCL3, BTG2, TMEM86A, NDST1, CRELD1, KLHL35, KDM7A, MVP, ATP2A3, GSTM2, B4GALNT2, INPP4B, TMEM63A, SIDT2, BAG1, ZFHX2, ZNF91,
SAMD12, PNRC2, TMEM134, CRYBG2, IQANK1, RGS17, SHOC1, PIK3R2, MAPK10, ARHGAP26, LOC107987479, KCNE4, CADM3, POLD4, NBEA, TRPS1, ACD, CES4A, TBC1D17, LYPD3, SELENBP1, TMEM212, MXD4, ARRDC1, NPIPB2,
SYNGAP1, HGD, TTC7B, TMC7, ABCC5, NCKAP5L, TMTC1, SZT2, THRSP, PHACTR1, ABAT, C1QTNF6, SIDT1, LRRN3, SLC4A8, SLC25A45, GALT, SLPI, ATP8B2, KIAA0319L, SUPT20HL2, CCDC120, SUOX, DUSP4, POLR2J3,
NPIPB5, AQP3, SYT14, ATAT1, FGFR4, CHST5, HEXD, EPPIN, HLA-DQA1, IL17REL, VPS28, MTHFR, TMEM106A, KIF12, CYP4B1, UBE2H, CREB3L4, SEMA4G, R3HDM2, ACACB, ZBTB20, TPO, ACCS, EGFL7, GLI4,
ZDHHC15, CNTN3, THEM4, GTF2IRD2B, GSDMA, GDPD5, ABCB8, CCNG2, EGR1, MINDY1, PIK3IP1, CFAP251, BTN3A2, CCND1, SLC35E3, PCDHA3, IKZF1, SLC22A5, CASTOR1, SLC67A1, PLEKHA6, KATNIP, NTSR1, DISP2, BLTP1,
TTC6, KLF8, ELMO3, PXMP4, SPTBN5, ANO7, CRACR2B

Down-regulated or lower (784):
PAICS SAXO6 SLC25A21 H2BC14 FN3KRP AATF FBXO45 ESYT1 NCAPG2 CDCA7 RBBP7 RAB5IF SUV39H2 ASPM ZNF761 BOD1 OIP5 GNA11 CENPO GMPS CCDC34 UBXN2A CKAP2L TCP1 LMNB1
FANCG RECQL4 HAT1 SPTBN1 CCNE2 EIF4EBP2 HMGB1 UBR7 RDX PCNA H1-2 GPD2 ZNF473 POLE WDR5 HSPA1B POLE3 KPNA2 CTDSPL2 H2AC20 GGCT ZBTB2 NLE1 DAND5 RACGAP1
WDR3 NRARP GNB4 UXT IPO9 FAM81A HMGB3 ESRP1 COMMD3-BMI1 SKA3 NEURL1B RPL17-C18orf32 LMNB2 POLD3 PRPF4 FAM111A JOSD1 NOM1 CD2BP2 MTHFD1 RIBC2 EIF5 CNOT10 IMPA2 ARHGAP19
PAGR1 DEPDC1 NUSAP1 ZNF709 SMC1A MCMBP LONP1 ECT2 DDX20 DYRK2 RPL6 HJURP GPBP1 CNIH2 H2BC11 PIMREG KIF1C H2BC17 PGBD5 H2AZ1 KHK SCCPDH BRI3BP JPH1 TPM3
GCH1 MCM4 IARS1 CHAF1B HNRNPH1 E2F8 NUP155 TK1 CDC7 TMEM201 MAD2L1 KIF2A STOM LRIF1 DNA2 MRM2 SPDL1 RAD54B SFT2D2 CDT1 UTP18 TUBA1B TCF7L1 HMGN2 NOP58
ELOA SNRPD2 TOR3A PSRC1 MTHFD2 RRM2 CCNA2 DNAJC1 SRSF9 NUP58 PPM1G WDR76 PSMC3IP TTF2 CBX2 MASTL ABCB10 DDX11 DCP2 CDCA5 HAUS2 TFAM H2BC12 UBTF MSH6
DHFR MTCH1 USP37 H2AC14 PAXX ELOVL2 RRAD SLF1 KDM1A KPNB1 WEE1 DPYSL5 SMPD4 ESCO2 CDV3 CDK1 ZDHHC23 DPM1 XPO1 CBX1 BUD13 CCSAP TIAM1 MTA2 SF3B3
LRRC57 ZRANB1 MGAT4B MAPK8IP2 CLSPN ANP32B CENPM H3-3B LARP1 KATNAL1 WAPL RBBP8 H2BC21 PFKP SFPQ YWHAH RRP7A B3GLCT ESPL1 RMI2 THOP1 TMX1 NPRL3 SLC25A15 KHSRP
FAT1 UBL4A HELLS CSE1L TNPO1 BUB1 DTL CCT6A PTMA HMGB2 PI4K2B MCM7 CBFB IVNS1ABP TEDC2 CHEK1 ERP29 BLTP3A ORC6 PTDSS1 CENPQ TFDP1 ITGB1 SSRP1 SIVA1
CARD10 CDCA8 NPR2 PUS7 CBX3 PHF13 UBA2 HAUS4 ANKLE2 CHPT1 PCGF6 ATF4 H2AC11 CCHCR1 TANK UGT8 SMCHD1 MCM3 TMEM38B TOP2A SYNE2 GPSM2 CEP78 DNTTIP2 CDC25B
ING3 PPP4R1 GINS2 CENPL SUPT16H NUP210 SERTAD4 CHD4 HNRNPAB H4C15 POLR1E ILF2 BRIX1 KANK2 ERCC6L FANCD2 OTULIN XPO5 EIF2S1 RMI1 LBR BAZ1A ATAD2 HSDL2 PIGX
BEND3 CDK4 TNFRSF12A CALU H2AX NUP54 INCENP RAD21 ZNF232 E2F7 GEN1 ZDHHC6 COPRS PRRG4 DONSON CCNE1 NFATC2IP MBOAT2 TONSL COLGALT1 ARPC5L CDKN2C PCM1 NUCKS1 CCT5
KIF4A TXNRD1 RPS7 CDC45 KNL1 FLNA SRSF2 RPS15A HIP1 RFC3 PMEPA1 POLE2 TSEN54 TEX30 CENPK MND1 MAP3K1 PLCG1 HNRNPA1 SRPK1 SMC3 H3C13 TRA2B ENOPH1 MAP3K20
PALB2 NSD3 SIPA1L2 TMPO HAUS1 TASOR2 SRSF7 GPT2 KIF18B EIF1AX RFC2 H2AC6 BUB3 RECQL CENPF H2BC5 SLC20A1 PRPS2 H2BC15 HINT1 DIAPH3 NAB2 RNF144A CA8 KIF23
URB2 HNRNPF TNFAIP2 RNF168 ZNF395 RPL36A CUL1 RANBP1 POLD1 AJUBA RFC4 PANK2 RAB33B PSMA7 PSMG3 RANGAP1 SET PRRT1B PSIP1 TIFA CENPN MYO19 FANCA KLF11 PWP2
CDCA2 C4orf46 ARHGAP21 H2AC7 GMNN NUP107 AURKB UBE2T TXNL4A CENPU HMMR H2AZ2 CCDC137 NUF2 GTSE1 CPSF7 RBMX FOXM1 CCNB2 METTL9 FANCI POLR1G MRPL41 CDCA7L NTMT1
NUP188 CHAF1A GTPBP4 RPS18 SLC7A1 BLM FEN1 CTPS1 CENPA SARNP BUB1B ATP13A3 H2BC13 CDC6 LSM4 SMIM7 HECA UHRF1 COX6C PHGDH CTNNAL1 DDX23 WDR62 RBL1 MZT1
HTATSF1 SRSF10 ADAM15 CASP8AP2 SMARCA5 RPE IRX2 DEK PGAM5 EIF2S3 RRM1 CARHSP1 DNAJA1 DSCC1 HMCES TFAP4 NEDD1 SLC19A1 PRKDC H2AC4 TBC1D4 ACTL6A KIF2C ATG101 RAI14
RFC5 AHCTF1 ZNF367 BRCA2 RPS17 AZIN1 PPP1R18 DSN1 LIN9 YES1 KIF15 TROAP DHX9 PTBP1 BAZ1B EIF4A1 DNAJC9 BARD1 ASF1B TUB CEBPZ SEPTIN7 RPA3 ANXA5 KCNK5
STIL DCLRE1B MATR3 MMS22L LRIG1 STMN1 TIMELESS H2BC26 POLR1B CKAP5 SACK1D GINS1 DUT BCL2L11 TYRO3 SENP1 ABCE1 RAN ZNF184 MYBL1 SOWAHA TMEM97 PRC1 JAG2 RAD51
MSL1 HLTF GABPB1 SSX2IP DLGAP5 DHTKD1 RBM3 SLBP KCNS3 REXO2 KIFC1 GAS2L3 TUBB PPIA U2AF2 CCNF RBM17 PPP4R3A TPX2 SCML2 HASPIN OLFM1 RBBP4 CDC25A USP39
PARD3 H1-4 HSPA14 NUP98 PLK4 E2F2 CASP7 MAD2L2 THAP12 SESTD1 SMC4 MEX3D MEA1 UNG GINS3 MRPS34 G2E3 POLA2 EIF3M TOP3A TLCD4 RAB23 SLC16A6 CPOX NAP1L1
TSEN34 CACYBP ANLN ADCY8 TMEM65 CDC5L SRSF1 COPS3 HES4 CEP55 HSPA9 ADSS2 POLA1 HDGF SAPCD2 NCAPG SACS RFWD3 SHISA2 RAD54L EIF3A SHMT2 PDS5A DBF4 ILF3
H2AC19 MCM8 MCM10 CHCHD3 MIS18A MRGBP MELK KIF20B NXT1 EXO1 DCK WDHD1 TYMS HNRNPDL E2F1 VMA21 PPY RER1 CDCA4 ARHGAP11A NEIL3 DNMT1 ZNF778 BRD1 IL17RB
MSH2 SLF2 NR2C2AP HNRNPR NCAPD3 RELL1 CDK2 PRIM1 RNF138 LRRCC1 SPC24 MCM6 DEPDC1B PABIR2 H2BC4 SOAT2 TRIM28 NEK2 MFHAS1 ZWINT IQGAP3 CEP97 PCLAF OAS3 NEMP1
EXOSC9 PDZD4 RRN3 BRIP1 POLR2B ZNF106 NRM FIRRM FBXO5 PRIM2 SKA1 KIF11 SMC6 CDCA3 ZNF180 IFRD1 NUDT21 LRIG3 RHEB TCF19 CENPH CENPI DDX46 TXNDC5 TACC1
NT5C3A U2SURP AURKA DKC1 SAP30 GINS4 ICMT EIF3B PBK TACC3 MYBL2 MCM5 STK39 CLN6 PSMC3 FIGNL1 KIF14 NDC80 HAUS8 SLC71A2 PHF19 NUP62 CHD1 KIF20A FAM111B
PKMYT1 KIF22 DDX56 CCT2 NCAPH2 STARD7 HSPA4L H3C7 NUP50 TRIP13 INSR CDC20 SP3 RNASEH2A CCP110 USP1 SRSF3 EXOC5 XRCC5 ZMYND19 SEPTIN11 NSD2 RASSF8 MTAP ZNF451
ZDHHC20 GNA13 HSPA8 ETF1 SHCBP1 HSPD1 DCLRE1A SPC25 SMC5 CASP2 SH3D19 HNRNPU PTGES3 TMEM106C NASP TOPBP1 H2AC21 LUC7L2 BIRC5 SPAG5 FANCE DIPK2A DDX39A GPRIN1 OGFRL1
XPOT ATAD3A VOPP1 DYNC2I2 EXOSC2 ALYREF RAD51AP1 NSD1 SEPTIN3 NPM1 BRCA1 NEMP2 NCOA3 NUP153 OXR1 NCAPD2 EZH2 KNSTRN CIP2A GABPA CRYBG1 POLK SGO1 PER3 UBE2C
PLOD2 NOP56 H2BC18 LIN54 SAMD1 HAUS6 UPF1 PLIN2 TIPIN SLC16A1 TMEM237 SAE1 MORC4 NUP205 PARP1 H1-5 KIF24 RCC1 MAPRE1 CALM2 PA2G4 UCK2 CDK14 IPO5 IL6ST
TICRR SMN2 SEC11A TOMM40 OBI1 KNTC1 HLA-E AEN H2AC12
